HGF-MCF7
Homo sapiens, Enrichr library LINCS L1000 Ligand Perturbations

Set type: genes differentially expressed after treatment with a ligand
Resource: https://clue.io/

Up-regulated or higher (159):
IFI30, HLA-DQA1, SPRR1A, PNMA2, DUSP6, HNMT, IGKC, RHOB, S100A8, PEA15, GALNT7, USP7, CEACAM7, TSKU, FLOT1, INSIG1, KRT13, CAV1, BAALC, IL32, LGALS2, VPS72, KRT17, MCTP1, ALDH3B2,
CA2, EIF4G1, RGCC, ITFG1, TIAM1, EFEMP1, RNF167, KIF5B, PLEKHM1, DNAJB6, IGFBP2, TNFSF10, CLU, CXCL10, CRABP2, BCAT1, CD24, INSM1, MECOM, H2AC6, KTN1, POLR2J, SLC1A3, FPGS, C1QA,
ADORA2B, NMU, NNT, MYOF, C14orf132, ETS2, CFI, CHST15, XAF1, MET, HP, KRT24, SERPINB2, TAGLN2, TM4SF1, NRIP1, CST7, SPON1, CST3, CUX1, ARHGEF12, EXT1, KRT14, EFHD1, CD151,
PHKA1, MARCHF6, CXCL13, STON1, AQP3, FASN, YWHAE, DSP, ESR1, HEATR1, SEMA4C, PTN, GUSBP3, CLIC5, KRT6A, HPGD, S100A9, VSIG4, IGFBP4, SEMA3C, SPRR1B, ALDH2, SFN, TRIO, WT1,
SOD2, CRIM1, SLC38A1, SPRR2B, PLAC8, KRT6B, S100A7, CRK, AIM2, GIMAP4, SERPINB3, IQGAP1, ZFP36L2, ACLY, CLIC4, TSPAN7, PPIC, TFAP2A, FOXG1, LIMA1, SRC, TPD52L1, IFNAR1, CD9, EDEM3,
WASL, CKAP4, GATA6, CLCA2, BSG, ZNF395, CHI3L1, GJA1, H2BC5, PODXL, PDZD2, S100A2, SERPINB13, TGM2, CD38, GLUL, SERPINB4, ITGA3, ERBB3, EIF5A, KRT16, SNCAIP, AQP1, CXCL11, ADH1B,
CA12, UBE3B, ALDH1A2, WASHC4, PCK1, CSRP1, PI3, SOX4, ZKSCAN1

Down-regulated or lower (162):
CCN1 FOS COL5A2 PTGS2 THY1 COL10A1 TGFBR2 CRIP1 IL6ST SLC25A46 SRPX NUP93 GALNT3 HSPA8 IGF1R APOA1 AMFR DACT1 MGP KDM5D VIM ENPP1 NR4A2 OLFML2B BICC1
TSPYL5 CIRBP ARHGAP6 TARBP1 CD63 RAP1GAP2 THBS2 CILP DKK1 PSPH PAX8 SORBS2 TNNI2 EPCAM LTF PMM2 VDAC3 SPINT2 GMPS CBR3 THBS4 PF4 PLSCR1 PCP4 PAICS
GPC3 RPA3 SPARC SLC39A8 SERPINA5 GOLGA8H CCNH KCNJ16 S100P HLA-F CCND2 SLC4A4 TYRP1 CDCA4 EIF1AY PPBP REG1A GLOD4 INPP4B SLCO3A1 REG1B PPIB CRISP3 ETV5 HS2ST1
RRAGD MAP4K4 ERLIN1 PDGFC WNT5A FAM111A HSPA6 TCN1 CREB3L2 PIH1D1 CKS2 SRSF6 STIMATE SFRP1 SLC25A5 CBFB CRYZ MAP7 DNAJC15 CCNE2 PRKACB ZNF586 LDHB KLHL21 UBE2E3
ACTA1 POSTN RADX POLE3 SDC2 SCARB1 IRS2 SAT1 MXRA5 DEFA5 COL9A3 TUBB6 SERPINE2 FST ID1 LY75 FOSB FN1 CXCL8 MGAM GOLGA8A MBNL1 SYNCRIP ATF3 PROM1
FGF13 TLCD3A AGTR1 LGALS1 VGLL4 STOM HAL CDH1 TSPAN8 RAB4A SLC43A3 RNF128 ANGPTL2 NGRN HHEX PHYH PPP3CA GATM ITM2A FOLH1 ZFP36L1 COL2A1 COL11A1 SPHK1 SEL1L3
CALD1 HGSNAT CNOT9 NFATC3 IGFBP7 DENND2D ABCC5 FCGBP TGFA AKR1C3 ID3 SLC26A4
